Gene list: CSNK2A1 knockdown 96h HT29
Species: Homo sapiens
Database: Enrichr library L1000 Kinase and GPCR Perturbations
Set type: genes differentially expressed after knockdown, knockout, mutation or overexpression of the named gene
Resource: https://clue.io/

Up-regulated or higher (300):
GLRA1 FAM13C N4BP2L2-IT2 KIR3DX1 HNRNPUL1 PGAP2 PSME3IP1 IL17A EFNA2 FAM20B ERAP1 GCGR LINC03124 HLA-DRB6 DOC2B IFNA1 AKAP5 NRXN3 IGHG1 BMP15 MAU2 ERBB3 SERPINE1 DST NOS1
TULP2 KIAA0509 TP73 ZNF221 BMP10 DPY19L1P1 MPL GNAT2 GRK4 ZNF695 PRORP LOC646934 MEX3D PRKG1 FGF2 LIPA ZNF225 FAIM BICD1 H2BC3 TMC7 ZCCHC4 EXOSC1 TMEM74B CPLANE1
ADAMTS20 HLA-DRB4 ARSB PRPS1L1 MAST2 GLP1R LINC01963 OCRL GNRHR TOP3A RALGPS1 BMP3 LARP4B VENTX SOX2 CBX2 MED25 PDC POLD4 MCM3AP GPR27 ERCC8 ZNF839 TNP2 TSPY1
USP9X TEX13B ZNF460 CCDC15 SPATA31C2 ABCD1 MIF CRYGB TGM2 ARMH3 MAGEC2 ANO10 P2RY1 ACRV1 GPR31 LOC100507164 ADGB GLE1 NEU3 AFF2 ACVR1B IL25 C3orf36 DDR1-DT ZBTB39
CEACAM4 STX6 MTHFD2 TTLL5 LCOR CROCC ABO COX10 WNT8B CPN2 SNX13 NOS2 FAM131B MYCNOS TRHR ZNF614 FLJ13224 TAAR3P CNTNAP3B FKBP8 B3GALT1 CCNA1 SAA4 PEX14 LOC730227
CASP10 RAB11B KCND1 CNKSR1 GDNF C10orf95 SMR3A GAL3ST4 PPP2R2B ZNF343 MGAT5 PLCB3 FBXL18 CEBPA DIAPH2-AS1 XRCC1 FOXN3-AS2 DPY19L1 CNTN6 HTR1D SPATA6L MYL6 ACR TREML2 PITPNM3
PCDHGA3 CDC25C DHX34 WNT6 TMSB10 MPIG6B ZNF235 ONECUT1 PARK7 FES SCARB1 PARP11 PLSCR3 TLR6 DLX4 USP22 PART1 LIMS3 TTC22 ZNF507 IKZF1 FMO6P DMC1 TRPM6 PVT1
PRIM2 BIN2 OR7E24 NSUN7 HLCS ADARB2 GRIK1 PAPOLG PHF8 SSUH2 ARB2A JAK3 MAGEC3 PRPF31 CCL16 PACS1 SMIM2 SLC9A7 LOC100093698 FN3KRP HEXA-AS1 IFNA2 TACR1 ADAM29 FOXN3
EPS15L1 CCDC134 DOCK5 UBR2 ULK4 KLHL9 OR1A2 TAF7L NUP160 WSCD2 TBC1D22B AP4E1 TAF6L HTR1F DHDDS KCNA2 SPMAP2 PHF2 DPF3 CARD9 DCLK2 GRIP1 TAAR5 DELE1 FKRP
RNASEH2B LOC100131532 ANKRD55 H2BC15 PLA2G3 GABRR1 CYLC1 P2RX3 KDM5C SNTB2 AVPR1A IGH BTRC RNPEPL1 TRMT9B DAZL RAD52 SCAND2P CEP152 KLF17P1 NOL10 HAUS5 RPS6KA6 MTAP BFSP2
PCDHA2 SOCS7 STXBP5L TRIM10 PSMD11 KRTAP2-4 PCDHA9 FOXD2 PHLPP2 PRDM5 GPATCH2 ACSBG2 NEUROD4 PSMD5 SLC24A1 RBM12B-AS1 SCN8A PPWD1 DMD CC2D1A TTC21B CRYGA CYP2U1 FBXO38 RIF1
PER2 HTR1B APEX2 TAPT1 SOCS3 ARHGEF11 ITGB3 TRPC4 LPCAT3 DHX29 GPR107 PTPN9 SLC19A4P CLSPN ADAM30 CROCCP3 LRIT1 ARHGEF38 SPTBN5 PREX2 ZNF549 BTN2A3P PLA2G2E SAFB NDOR1

Down-regulated or lower (300):
ABCC9, ABCD2, ADAMTSL4, AGRP, AHCTF1, ALLC, ALPK3, ANKRD12, ANKRD46, ANKS1B, APBB1, APPBP2, AQP2, ARL1, ASIC2, ATMIN, ATP6V0A2, BBS10, BCO1, BICC1, BNIP1, BORCS8, BTN3A1, C14ORF56, C5AR2,
CCDC28B, CCT8, CDC20, CDH20, CDKN1B, CDKN2A, CEBPB, CEP104, CFLAR, CHRNB3, CLDN14, CMKLR1, CNKSR2, COG2, COIL, COL14A1, COL4A3, COL4A4, CRCP, CT62, CTF1, CUL5, CYTH3, DCAF4, DCAKD,
DENND2D, DLD, DLG4, DNM1L, DRD4, DTX2P1-UPK3BP1-PMS2P11, DYRK1A, EAPP, EEF1A1, EEF1A2, EEF1G, EGF, EIF3M, ELOVL1, ETNK2, ETV1, ETV3, EVI5, EXTL1, FAM182B, FAM66D, FASLG, FEZ2, FHL3, FN3K,
FNTA, FOXE3, FOXN1, FRMD4B, FSTL4, FUT5, GET1, GNAT1, GNGT1, GP6, GPR12, GPR37L1, GPR50, GRB10, GRIK4, GRM1, GTSE1, H1-6, H4C7, HCRT, HIF3A, HNF1A, HOMER2, HOXA2, HTR6,
HYAL3, HYAL4, HYMAI, IFNA6, IFT22, ING2, ING3, INPP4B, ISG20L2, ITCH, ITGAE, KCNA4, KHDC4, KIN, KIR2DL1, KLHL20, KLHL25, KLHL29, KLK15, KRIT1, KRT33B, KRT37, KRT38, KSR1, LATS1,
LCAT, LHX5, LINC01587, LINC01711, LOC100130741, LOC202181, LRRC20, LY6G6E, LYRM9, MAFK, MATCAP2, MBD1, MCF2, MED8, MID2, MKRN2, MNMIP1, MPC2, MTPAP, MUTYH, MYL7, MYO3A, MYOD1, NAA50, NAA80,
NDUFA5, NELL1, NLRX1, NPC1, NPHP4, NPHS1, NR2F6, NRIP2, NSDHL, NUDT7, OMD, OR10J1, OR3A2, OR3A3, OR7E19P, OXSM, PAK6, PDGFB, PDK2, PHF24, PI4KB, PIK3C2G, PMS2P3, PMVK, PNLIP,
POLG, POLR2J4, POU6F1, PPIE, PPY2P, PRDM8, PRKN, PSORS1C1, PTPN21, PTPN6, PTPRS, PWP1, PYHIN1, R3HCC1, RAE1, RBMX2, RDH8, RGSL1, RIOK3, RNF185, ROS1, RPL17, RPL19, RPL21, RPL23A,
RPL27, RPL30, RPL32, RPL34, RPL37, RPL39, RPL41, RPL7A, RPL9, RPLP0, RPN1, RPS10, RPS12, RPS13, RPS15, RPS15A, RPS18, RPS20, RPS23, RPS24, RPS27, RPS3A, RPS4X, RPSA, RRAGA,
RRH, RRP7A, RUNX2, SCNN1G, SEC14L4, SH3BP5, SHH, SIK3, SIM1, SIRT4, SLC18A3, SLC25A13, SLC25A23, SLC28A2, SLC35A1, SLC45A2, SLITRK3, SMARCD2, SMG8, SMIM14, SMPD3, SP3P, SPACA1, SPART, SQSTM1,
SSTR1, SUPT20H, SYN3, SYT5, SZT2, TAS2R4, TBL1Y, TCF25, TECTA, THNSL1, THOC5, TMEM238L, TNFSF15, TNIP1, TNS4, TP53AIP1, TPT1, TRAF2, TRBV10-2, TRIM17, TRPC3, TSPAN4, UBA3, UCP3, ULBP1,
UNC5C, USP2, USP32, USP49, VCX2, VIPR2, VPS11, VPS26C, WIPF1, XIAP, YARS2, YIF1B, YME1L1, ZBTB11, ZC3H15, ZFP36, ZFY, ZNF143, ZNF197, ZNF205-AS1, ZNF24, ZNF250, ZNF276, ZNF324B, ZNF394
